Organism: Homo sapiens
Source: CM4AI KOLF21J CRISPRi Gene Perturbation Atlas, Harmonizome

Up-regulated genes (248):
TSPAN8, LGI1, POTEI, P2RY13, SH2D6, UTS2B, MMP28, PARP15, CCDC38, PDILT, CCNO, CRYBB3, CPXM2, PHF5A, NMB, INSL6, PBOV1, IP6K3, GMFG, TSNAXIP1, HCRT, AP3B1, PRR15L, PSMG3, ADAP1,
SRARP, CATSPERZ, CD93, GSG1, CD274, LCN12, MTHFSD, NPFF, ENDOU, ZBTB16, PHOX2A, TMEM139, ZNF132, NMUR2, PLEKHH3, NNMT, SF3A1, TUBA3D, ASPA, CD22, RASSF6, FXYD4, DAPL1, AIFM3, GADL1,
HSPA1L, SOX1, TAS1R1, LRRC24, HSD17B13, SIX6, MR1, RAC2, ISL1, TMEM100, CD38, AKR1C2, TMPRSS12, GJB5, KLK6, AREG, SLC2A5, SLC22A24, NFIA, SLC25A34, HEATR9, HMX1, EDN3, CELA2A, ACER1,
MAMSTR, ATG7, APOC4, LURAP1L, SLCO1A2, SYPL1, TLE6, RAMP3, SFTPB, RCCD1, ASIC3, CHSY3, CCDC158, LOC124900192, IQCN, NSG2, IL1RN, MYOM2, HES2, CD226, CNTNAP4, TDRD9, CSRNP2, CLCF1, LCN15,
EDN2, PRSS55, FUT3, HCN1, ADAMTS7, FGD2, RLBP1, SMIM22, FGL2, CCDC192, ATOH1, H2BW1, DHRS9, SPDEF, KRT17, AADACL4, RUFY4, AIP, KCTD12, BTNL9, GLB1L, ADGRB1, CCL15, NANOS3, PCDHA7,
GPR137B, C6orf62, LIX1, POLR3K, DLGAP3, GPR101, C1QL3, KRT3, LSP1, GIP, GJB3, H4C15, KRT80, CLEC12A, COX5A, CCDC71L, HIC1, SIX3, TTLL12, SLC39A5, PPDPFL, SCO2, NTN1, TP53BP2, POMZP3,
ZNF804A, PSMA8, SMIM5, UCN, PAAF1, KIF27, KLHL11, NCR3, SLC6A1, OR52N4, IL10RA, SPG11, SIGLEC7, SHC4, PTGS1, SPATA31H1, CTXN2, HES1, PPM1L, GALNT6, OTP, VWF, ITPRID1, P2RY2, USP9X,
RGPD8, FAM228A, PLEK2, PF4V1, OR6F1, CCL27, PRPH2, IQCC, GAB3, SPACA6, GPR75, ZC3H11D, DDX53, PRADC1, CEMP1, NFATC3, SLC22A7, DUSP15, WDR87, RHCG, ACTA2, OR10A2, GALNT7, TBC1D21, EFCC1,
HIGD1C, BCL2L15, ZMYND15, RTP3, DYDC1, ZNF260, STRC, STPG3, CHGA, HNF1A, HBG1, EDDM3A, TRIM25, FAM153A, PON3, CELF6, ISLR, FAM186A, TMPRSS13, GPR139, PDCD1, GOLGA8K, GIPC3, CDH22, SPMAP1,
CARD18, SELE, LHFPL1, MIP, POC5, TNIP1, FNBP4, ACKR2, GJA3, MRC1, ADGRG5, EDAR, PLG, ELN, SHROOM4, DEFB123, WFDC1, ECM1, BEND7, ADAMTSL2, ANKMY1, CLDN22, PODNL1

Silenced gene: NXT1
